Prestwick-685-2188
Homo sapiens, Harmonizome dataset CMAP Signatures of Differentially Expressed Genes for Small Molecules

Set type: small molecule perturbation
Association: gene-small molecule associations by differential expression of gene following small molecule perturbation
Measurement: gene expression by microarray

Increased expression (99):
CYP4A22, IFIT5, RAPGEFL1, IGLJ3, CD40LG, EPHB1, HNRNPM, NTRK2, PIGZ, THRB, LAMP3, SIPA1L3, FUT2, CACNB3, KSR1, IDH3G, KLK13, CYP1A1, DAO, ZZEF1, ADORA1, H4C8, MTARC1, KLHL35, KLF3,
DDO, UBE2I, ZC3H7B, TRIM15, AKAP6, PKNOX2, PLD1, RASAL1, EPN1, CD40, TNN, PRKACG, NNAT, PPP1R14D, BORCS6, SLN, HOXC11, C19orf73, ADAM28, PLEC, GPATCH4, VPS52, PBXIP1, ZC3H13, RASAL2,
CREBZF, JPH3, PTPRF, SIRT4, RPL13P5, SPAG8, FLT1, TTC38, RIN2, FCGR3B, MTOR, NCAPH2, GPR35, PCDH11X, CDC42BPA, ULK2, DSC3, KIR2DL5A, MT1G, CMKLR2, LIN7B, RHBDF2, GJA8, PRODH2, TCF3,
EPN2, DLL3, LDLRAD4, PRKG2, NES, SPRR1B, SPACA9, KIF5A, FOSB, LMNA, WDR55, HEYL, SLC6A8, COL7A1, PAM, SYCE1L, PDE4DIP, SFTPC, MMP19, CD5, PLEKHS1, KIF3C, CACNB1, TG

Decreased expression (98):
- A2M (alpha-2-macroglobulin)
- ABCF3 (ATP binding cassette subfamily F member 3)
- ABHD17B (abhydrolase domain containing 17B, depalmitoylase)
- ADGRG2 (adhesion G protein-coupled receptor G2)
- ALDH1B1 (aldehyde dehydrogenase 1 family member B1)
- ANXA2P2 (annexin A2 pseudogene 2)
- ARRB1 (arrestin beta 1)
- ARSB (arylsulfatase B)
- ASGR2 (asialoglycoprotein receptor 2)
- ASPN (asporin)
- C6orf47 (chromosome 6 open reading frame 47)
- CAPN15 (calpain 15)
- CCDC186 (coiled-coil domain containing 186)
- CDKL3 (cyclin dependent kinase like 3)
- CEACAM4 (CEA cell adhesion molecule 4)
- CEP41 (centrosomal protein 41)
- CHMP6 (charged multivesicular body protein 6)
- CHST10 (carbohydrate sulfotransferase 10)
- CIDEC (cell death inducing DFFA like effector c)
- CLEC2D (C-type lectin domain family 2 member D)
- CORT (cortistatin)
- CRISPLD2 (cysteine rich secretory protein LCCL domain containing 2)
- CROT (carnitine O-octanoyltransferase)
- CTRL (chymotrypsin like)
- CTSD (cathepsin D)
- CYP2W1 (cytochrome P450 family 2 subfamily W member 1)
- EPX (eosinophil peroxidase)
- FAAP100 (FA core complex associated protein 100)
- FAM86B1 (family with sequence similarity 86 member B1 (gene/pseudogene))
- FKBP14 (FKBP prolyl isomerase 14)
- FSTL3 (follistatin like 3)
- GK3 (glycerol kinase 3)
- GLTP (glycolipid transfer protein)
- GPR21 (G protein-coupled receptor 21)
- GRPR (gastrin releasing peptide receptor)
- H2AC13 (H2A clustered histone 13)
- H2BC10 (H2B clustered histone 10)
- HAAO (3-hydroxyanthranilate 3,4-dioxygenase)
- IGLL3P (immunoglobulin lambda like polypeptide 3, pseudogene)
- IL12RB1 (interleukin 12 receptor subunit beta 1)
- IL22 (interleukin 22)
- INCENP (inner centromere protein)
- INO80D (INO80 complex subunit D)
- IQCC (IQ motif containing C)
- KCNMB2 (potassium calcium-activated channel subfamily M regulatory beta subunit 2)
- KCNS1 (potassium voltage-gated channel modifier subfamily S member 1)
- KCTD20 (potassium channel tetramerization domain containing 20)
- KIF20A (kinesin family member 20A)
- KIR2DS1 (killer cell immunoglobulin like receptor, two Ig domains and short cytoplasmic tail 1)
- KLHL28 (kelch like family member 28)
- LIG3 (DNA ligase 3)
- LZTS3 (leucine zipper tumor suppressor family member 3)
- MACF1 (microtubule actin crosslinking factor 1)
- MAK (male germ cell associated kinase)
- MAPK3 (mitogen-activated protein kinase 3)
- METRN (meteorin, glial cell differentiation regulator)
- MPP3 (MAGUK p55 scaffold protein 3)
- MYBPH (myosin binding protein H)
- NSD1 (nuclear receptor binding SET domain protein 1)
- NXPE3 (neurexophilin and PC-esterase domain family member 3)
- PDGFD (platelet derived growth factor D)
- PDZD7 (PDZ domain containing 7)
- PLCD1 (phospholipase C delta 1)
- POLL (DNA polymerase lambda)
- POM121L2 (POM121 transmembrane nucleoporin like 2)
- PTPRS (protein tyrosine phosphatase receptor type S)
- RHBDD3 (rhomboid domain containing 3)
- RHOH (ras homolog family member H)
- RNASEL (ribonuclease L)
- RNF122 (ring finger protein 122)
- RPL10L (ribosomal protein L10 like)
- SCRN3 (secernin 3)
- SCUBE3 (signal peptide, CUB domain and EGF like domain containing 3)
- SLCO1C1 (solute carrier organic anion transporter family member 1C1)
- SNAI1 (snail family transcriptional repressor 1)
- STX11 (syntaxin 11)
- SYNDIG1 (synapse differentiation inducing 1)
- TAF13 (TATA-box binding protein associated factor 13)
- TAF15 (TATA-box binding protein associated factor 15)
- TAGLN (transgelin)
- TBC1D19 (TBC1 domain family member 19)
- TIAM2 (TIAM Rac1 associated GEF 2)
- TIMP2 (TIMP metallopeptidase inhibitor 2)
- TMBIM1 (transmembrane BAX inhibitor motif containing 1)
- TMEM120B (transmembrane protein 120B)
- TMEM212 (transmembrane protein 212)
- TP53I3 (tumor protein p53 inducible protein 3)
- TPM3 (tropomyosin 3)
- TRAF1 (TNF receptor associated factor 1)
- VASH2 (vasohibin 2)
- VPS33A (VPS33A core subunit of CORVET and HOPS complexes)
- WASF3 (WASP family member 3)
- WDR62 (WD repeat domain 62)
- ZBTB25 (zinc finger and BTB domain containing 25)
- ZDHHC14 (zDHHC palmitoyltransferase 14)
- ZNF219 (zinc finger protein 219)
- ZNF37BP (zinc finger protein 37B, pseudogene)
- ZNF747 (zinc finger protein 747)
